Organism: Homo sapiens
Source: Harmonizome dataset CM4AI KOLF21J CRISPRi Gene Perturbation Atlas
Set type: gene perturbation
Association: gene-gene perturbation associations by differential expression of gene A following perturbation of gene B
Measurement: gene expression by RNA-seq

Increased expression (240):
SLC5A9, OSR2, AADACL3, LRRC53, MTTP, RSPO1, RPE65, TNFSF10, GPR26, TNIP3, UNC13C, SSTR1, HGD, VTN, USP26, GIP, SLC46A3, IGFL2, TRIM15, MAGEA8, ADRB2, GFRA3, GMFG, OR1L8, TNS4,
NKD2, RNASE9, HRG, EBI3, NR2F2, SPDEF, GRM6, HIGD1C, RBP4, SLC22A6, RNF39, TSHZ1, KCNE4, KCNE2, DPPA3, CX3CR1, TMEM82, MIOX, LRRC63, CYP26A1, LGALS9, WFDC13, DNAJC5B, SPMAP1, PLCZ1,
IQCF1, ASB4, LY6K, UGT2B4, PARVG, TUBA4B, CNTN3, PCDHGC4, TAF9B, FIMP1, KRT86, TNS1-AS1, PRRT1B, CFAP97D2, CD8B2, SMIM31, JAML, PLPP4, OTOF, CAPN3, ASIC3, PGA5, GTSF1, PRB4, PCDHA3,
LIPK, PRKAG3, ERAS, KLHL35, PLVAP, COL7A1, UPK3B, PTPRQ, WDR38, C5orf58, SLC9A2, SLAMF6, MIA, GGACT, TMEM236, SCN10A, HPR, TNFRSF17, EDAR, PDE6C, ZNF366, AQP7, DUOX2, TPSG1, UGT2B17,
AKNAD1, APOC2, CAGE1, ENTPD8, ENTPD2, C2CD4D, AQP4, BTNL2, RPA4, TAT, LRCOL1, NACA2, ENDOU, ITGBL1, CNTF, RAD21L1, EDN3, EFCAB9, MUC13, MS4A7, KLK6, MOS, NYX, MSMP, ABLIM3,
SERPINB2, PCDHAC1, MEIS1, GPRC6A, OR52N1, SIDT1, TCAP, PRTN3, RELN, LENEP, CHRNA1, CTXN2, RBM20, RASL11A, TPPP2, DMRT1, TSPYL6, DLX5, ITGA8, ABHD1, ARGFX, FUT3, GGN, AOC3, IL17B,
ANGPTL3, TAS2R46, FUT6, POPDC2, TMPRSS15, PMP2, SYTL5, TMEM52B, FGF10, PATE2, CLCNKA, NLRP6, BMX, SDSL, FLVCR2, SFN, RUMY1, FAM135A, MSANTD7, CRIP2, SMURF1, TOE1, VSTM2L, BAIAP3, C1QTNF3,
ZNF862, SLC25A22, PIAS3, DDX20, CENPF, TIPIN, RMP64, CADM2, ZNF354C, SF3B5, MTG1, PPIH, LDB2, COPS7A, RNF216, CHMP2A, LRRC75A, TMEM80, ARID2, STX18, PDZD7, DNAJC5G, CDHR1, MEIG1, FAM174B,
GNA12, SYPL1, AKAP10, LOXL1, VASH1, DRC2, YAE1, SIM1, CACNG2, NSG2, GPR78, KIAA1328, HTR1D, MDM2, GRSF1, ATF7, EFNA2, ARID3A, RAB21, ARF3, CADPS2, RDH12, TTL, VPS37D, HADHB,
ARFIP1, SPDYE12, TPM2, MXD4, ZNF695, MPP1, MORN4, NBPF15, ARID5A, RNF169, BUB1, MED7, GRK6, BKGD, SRSF12

Decreased expression (115):
- RFX8 (regulatory factor X8)
- CARD14 (caspase recruitment domain family member 14)
- CALHM2 (calcium homeostasis modulator family member 2)
- C12orf42 (chromosome 12 open reading frame 42)
- MYL5 (myosin light chain 5)
- SNCG (synuclein gamma)
- MUC4 (mucin 4, cell surface associated)
- SLC5A8 (solute carrier family 5 member 8)
- QRFPR (pyroglutamylated RFamide peptide receptor)
- CCDC194 (coiled-coil domain containing 194)
- KCND1 (potassium voltage-gated channel subfamily D member 1)
- LAMP5 (lysosome associated membrane protein 5)
- ASAH2 (N-acylsphingosine amidohydrolase 2)
- POU3F2 (POU class 3 homeobox 2)
- OR2H2 (olfactory receptor family 2 subfamily H member 2)
- CCDC17 (coiled-coil domain containing 17)
- TRAF3IP3 (TRAF3 interacting protein 3)
- CIITA (class II major histocompatibility complex transactivator)
- PLCXD3 (phosphatidylinositol specific phospholipase C X domain containing 3)
- ZNF492 (zinc finger protein 492)
- TECTA (tectorin alpha)
- GNAT2 (G protein subunit alpha transducin 2)
- DEGS2 (delta 4-desaturase, sphingolipid 2)
- BTC (betacellulin)
- HPCAL4 (hippocalcin like 4)
- BRICD5 (BRICHOS domain containing 5)
- MISP (mitotic spindle positioning)
- C1orf167 (chromosome 1 open reading frame 167)
- GHRHR (growth hormone releasing hormone receptor)
- MC1R (melanocortin 1 receptor)
- EFCAB12 (EF-hand calcium binding domain 12)
- C4orf50 (chromosome 4 open reading frame 50)
- CALR3 (calreticulin 3)
- CATSPERT (catsper channel auxiliary subunit tau)
- LTF (lactotransferrin)
- PMP22 (peripheral myelin protein 22)
- C3 (complement C3)
- SPDYE16 (speedy/RINGO cell cycle regulator family member E16)
- ERICH6 (glutamate rich 6)
- MYOT (myotilin)
- PGLYRP1 (peptidoglycan recognition protein 1)
- CHEK2 (checkpoint kinase 2)
- INPP4B (inositol polyphosphate-4-phosphatase type II B)
- ICOSLG (inducible T cell costimulator ligand)
- GCC2 (GRIP and coiled-coil domain containing 2)
- GLT8D2 (glycosyltransferase 8 domain containing 2)
- TMEM238 (transmembrane protein 238)
- ZBTB21 (zinc finger and BTB domain containing 21)
- RIPOR1 (RHO family interacting cell polarization regulator 1)
- NKAIN1 (sodium/potassium transporting ATPase interacting 1)
- PRKCSH (PRKCSH beta subunit of glucosidase II)
- ANGEL1 (angel homolog 1)
- HSPB8 (heat shock protein family B (small) member 8)
- NFIL3 (nuclear factor, interleukin 3 regulated)
- ANKRA2 (ankyrin repeat family A member 2)
- RIBC1 (RIB43A domain with coiled-coils 1)
- ELL3 (elongation factor for RNA polymerase II 3)
- MYOM1 (myomesin 1)
- CFAP53 (cilia and flagella associated protein 53)
- DHX15 (DEAH-box helicase 15)
- CHST8 (carbohydrate sulfotransferase 8)
- FKBP11 (FKBP prolyl isomerase 11)
- DYNLT5 (dynein light chain Tctex-type family member 5)
- KIAA1671 (KIAA1671)
- ARHGEF19 (Rho guanine nucleotide exchange factor 19)
- MTRF1 (mitochondrial translation release factor 1)
- SLC3A2 (solute carrier family 3 member 2)
- PHF2 (PHD finger protein 2)
- QPCTL (glutaminyl-peptide cyclotransferase like)
- MLLT3 (MLLT3 super elongation complex subunit)
- SMN2 (survival of motor neuron 2, centromeric)
- PAMR1 (peptidase domain containing associated with muscle regeneration 1)
- ABI3BP (ABI family member 3 binding protein)
- ADCK5 (aarF domain containing kinase 5)
- FBP2 (fructose-bisphosphatase 2)
- NCMAP (non-compact myelin associated protein)
- SKA2 (spindle and kinetochore associated complex subunit 2)
- SYPL2 (synaptophysin like 2)
- XPO6 (exportin 6)
- DOK5 (docking protein 5)
- ISYNA1 (inositol-3-phosphate synthase 1)
- CCDC178 (coiled-coil domain containing 178)
- PRPF40B (pre-mRNA processing factor 40B)
- ASB7 (ankyrin repeat and SOCS box containing 7)
- STS (steroid sulfatase)
- NOP53 (NOP53 ribosome biogenesis factor)
- ATP12A (ATPase H+/K+ transporting non-gastric alpha2 subunit)
- HDAC6 (histone deacetylase 6)
- MELTF (melanotransferrin)
- ATP2B2 (ATPase plasma membrane Ca2+ transporting 2)
- INAFM1 (InaF motif containing 1)
- CERS5 (ceramide synthase 5)
- CHAMP1 (chromosome alignment maintaining phosphoprotein 1)
- USP46 (ubiquitin specific peptidase 46)
- MT2A (metallothionein 2A)
- SCOC (short coiled-coil protein)
- RBPJ (recombination signal binding protein for immunoglobulin kappa J region)
- PSRC1 (proline and serine rich coiled-coil 1)
- RCC1 (regulator of chromosome condensation 1)
- FABP3 (fatty acid binding protein 3)
- TRIAP1 (TP53 regulated inhibitor of apoptosis 1)
- CRYGS (crystallin gamma S)
- ANXA4 (annexin A4)
- ZNF611 (zinc finger protein 611)
- CTSC (cathepsin C)
- ZNFX1 (zinc finger NFX1-type containing 1)
- SORL1 (sortilin related receptor 1)
- RCOR2 (REST corepressor 2)
- SDHAF3 (succinate dehydrogenase complex assembly factor 3)
- PAM16 (presequence translocase associated motor 16)
- MCRS1 (microspherule protein 1)
- SHLD1 (shieldin complex subunit 1)
- AR (androgen receptor)
- COLGALT1 (collagen beta(1-O)galactosyltransferase 1)
- RHBDF1 (rhomboid 5 homolog 1)

Gene set: SYT12
synaptotagmin XII. This gene is a member of the synaptotagmin gene family and encodes a protein similar to other family members that mediate calcium-dependent regulation of membrane trafficking in synaptic transmission. Studies of the orthologous gene in rat have shown that the encoded protein selectively modulates spontaneous synaptic-vesicle exocytosis and may also be involved in regulating calcium independent secretion in nonneuronal cells. Alternative splicing results in multiple transcript variants. The gene has previously been referred to as synaptotagmin XI but has been renamed synaptotagmin XII to be standard with mouse and rat official nomenclature.[provided by RefSeq, Apr 2010] (NCBI Entrez Gene Database, 91683)
